Organism: Homo sapiens
Source: Harmonizome dataset Carcinogenome Chemical Perturbation Carcinogenicity Signatures
Set type: small molecule perturbation
Association: gene-small molecule perturbation associations by differential expression of gene following small molecule perturbation
Measurement: gene expression by L1000 assay

Increased expression (18):
- PCK2 (phosphoenolpyruvate carboxykinase 2, mitochondrial)
- MLLT11 (MLLT11 transcription factor 7 cofactor)
- ZNF586 (zinc finger protein 586)
- TCTN1 (tectonic family member 1)
- MAP7 (microtubule associated protein 7)
- DVL1 (dishevelled segment polarity protein 1)
- DEGS1 (delta 4-desaturase, sphingolipid 1)
- MINDY1 (MINDY lysine 48 deubiquitinase 1)
- DNAJB2 (DnaJ heat shock protein family (Hsp40) member B2)
- KCTD5 (potassium channel tetramerization domain containing 5)
- NELFA (negative elongation factor complex member A)
- MAPKAPK2 (MAPK activated protein kinase 2)
- POLR3D (RNA polymerase III subunit D)
- GLRX (glutaredoxin)
- NDUFA7 (NADH:ubiquinone oxidoreductase subunit A7)
- ATP5ME (ATP synthase membrane subunit e)
- GTF3A (general transcription factor IIIA)
- MAP2K5 (mitogen-activated protein kinase kinase 5)

Decreased expression (35):
PGAM4, TXNDC9, ADI1, HOXA5, PSMD2, ZFP36, ERC2, SGK1, TCEA2, GADD45B, CLIC4, STMN1, HSPA1A, MT2A, PRR15L, FAM13B, NFIL3, LMAN2L, TMEM14A, NRIP1, LIFR, LIPT1, REV1, CCL3L3, PDCD10,
POLG2, HOXA10-HOXA9, MT1X, ABCB1, CDK1, STARD7, CCDC47, ANKRD10, HERPUD1, IFNG

Gene list: CRCGN016_MCF10A.TP53.M_24H:E22
o,o-dimethyl s-[(4-oxo-1,2,3-benzotriazin-3(4h)-yl)methyl] dithiophosphate 101.85 um perturbation at 24 h in MCF10A.TP53.M (Carcinogenome)
